BF-44-RX10_10uM
Homo sapiens, Harmonizome dataset NIBR DRUG-seq U2OS MoA Box Gene Expression Profiles

Dose=10uM, N-[1-(2-fluorophenyl)-2,3-dimethyl-5-oxopyrazol-4-yl]-12-(trifluoromethoxy)-3-oxa-4-azatricyclo[8.4.0.02,6]tetradeca-1(10),2(6),4,11,13-pentaene-5-carboxamide, SMAD-1 inhibitor;SMURF1 inhibitor targeting SMURF1 (Novartis, 118514606)

Link: https://pubchem.ncbi.nlm.nih.gov/compound/118514606
Set type: drug perturbation
Association: gene-drug perturbation associations by differential expression of gene following drug perturbation
Measurement: gene expression by RNA-seq

Increased expression (2):
- HSPB1 (heat shock protein family B (small) member 1)
- KRT17 (keratin 17)

Decreased expression (5):
TWF1, RPL32, NDUFAF8, COTL1, CLSTN1
